Prestwick-1083-3538
Homo sapiens, Harmonizome dataset CMAP Signatures of Differentially Expressed Genes for Small Molecules

Set type: small molecule perturbation
Association: gene-small molecule associations by differential expression of gene following small molecule perturbation
Measurement: gene expression by microarray

Increased expression (99):
- ABCC2 (ATP binding cassette subfamily C member 2)
- ACAP1 (ArfGAP with coiled-coil, ankyrin repeat and PH domains 1)
- ACTL8 (actin like 8)
- ADAM28 (ADAM metallopeptidase domain 28)
- AGAP2 (ArfGAP with GTPase domain, ankyrin repeat and PH domain 2)
- AHNAK (AHNAK nucleoprotein)
- AKAP8L (A-kinase anchoring protein 8 like)
- ALDH3B1 (aldehyde dehydrogenase 3 family member B1)
- AMELY (amelogenin Y-linked)
- AMPD3 (adenosine monophosphate deaminase 3)
- ANGPTL2 (angiopoietin like 2)
- ANKLE2 (ankyrin repeat and LEM domain containing 2)
- APBB2 (amyloid beta precursor protein binding family B member 2)
- APOL3 (apolipoprotein L3)
- ARFGEF2 (ARF guanine nucleotide exchange factor 2)
- ARHGAP33 (Rho GTPase activating protein 33)
- ART1 (ADP-ribosyltransferase 1)
- ATAT1 (alpha tubulin acetyltransferase 1)
- ATP6V1C1 (ATPase H+ transporting V1 subunit C1)
- ATP7A (ATPase copper transporting alpha)
- BUB1 (BUB1 mitotic checkpoint serine/threonine kinase)
- CD83 (CD83 molecule)
- CDKN2D (cyclin dependent kinase inhibitor 2D)
- CFAP410 (cilia and flagella associated protein 410)
- CLEC2D (C-type lectin domain family 2 member D)
- CNPY4 (canopy FGF signaling regulator 4)
- CSGALNACT1 (chondroitin sulfate N-acetylgalactosaminyltransferase 1)
- CTBP2 (C-terminal binding protein 2)
- DRICH1 (aspartate rich 1)
- EDA (ectodysplasin A)
- ELL (elongation factor for RNA polymerase II)
- ENTPD4 (ectonucleoside triphosphate diphosphohydrolase 4)
- EPHB2 (EPH receptor B2)
- ERAP1 (endoplasmic reticulum aminopeptidase 1)
- EXTL3 (exostosin like glycosyltransferase 3)
- FAABTP (fatty acid amide binding transmembrane protein)
- FLJ11710
- FZR1 (fizzy and cell division cycle 20 related 1)
- GSPT1 (G1 to S phase transition 1)
- H4C1 (H4 clustered histone 1)
- H4C6 (H4 clustered histone 6)
- HLA-C (major histocompatibility complex, class I, C)
- IFT54 (intraflagellar transport 54)
- IGL (immunoglobulin lambda locus)
- IL11 (interleukin 11)
- IPO8 (importin 8)
- KCNB1 (potassium voltage-gated channel subfamily B member 1)
- KLF2 (KLF transcription factor 2)
- KMT2A (lysine methyltransferase 2A)
- LARP4B (La ribonucleoprotein 4B)
- LINC00260 (long independently transcribed non-coding RNA 260)
- MALT1 (MALT1 paracaspase)
- MAPK7 (mitogen-activated protein kinase 7)
- MAPRE2 (microtubule associated protein RP/EB family member 2)
- MBD3 (methyl-CpG binding domain protein 3)
- MORN1 (MORN repeat containing 1)
- MUC3B (mucin 3B, cell surface associated)
- MYLK (myosin light chain kinase)
- MYOZ2 (myozenin 2)
- NAA80 (N-alpha-acetyltransferase 80, NatH catalytic subunit)
- NCOA2 (nuclear receptor coactivator 2)
- NEU2 (neuraminidase 2)
- NMT2 (N-myristoyltransferase 2)
- NOX5 (NADPH oxidase 5)
- NRSN2 (neurensin 2)
- OGFR (opioid growth factor receptor)
- PIGC (phosphatidylinositol glycan anchor biosynthesis class C)
- PIP5K1A (phosphatidylinositol-4-phosphate 5-kinase type 1 alpha)
- PLCD1 (phospholipase C delta 1)
- PPIL2 (peptidylprolyl isomerase like 2)
- PXN (paxillin)
- RBMS2 (RNA binding motif single stranded interacting protein 2)
- RIN1 (Ras and Rab interactor 1)
- RPS3A (ribosomal protein S3A)
- RPS4Y1 (ribosomal protein S4 Y-linked 1)
- RYR1 (ryanodine receptor 1)
- SAG (S-antigen visual arrestin)
- SBNO1 (strawberry notch homolog 1)
- SCN1B (sodium voltage-gated channel beta subunit 1)
- SDHB (succinate dehydrogenase complex iron sulfur subunit B)
- SEMA4F (ssemaphorin 4F)
- SFTPC (surfactant protein C)
- SHANK1 (SH3 and multiple ankyrin repeat domains 1)
- SLC16A4 (solute carrier family 16 member 4)
- SLC39A9 (solute carrier family 39 member 9)
- SLIT2 (slit guidance ligand 2)
- TBC1D2B (TBC1 domain family member 2B)
- TBXA2R (thromboxane A2 receptor)
- TEX13A (testis expressed 13A)
- TM4SF5 (transmembrane 4 L six family member 5)
- TRIM14 (tripartite motif containing 14)
- TRMT9B (tRNA methyltransferase 9B (putative))
- UPF3A (UPF3A regulator of nonsense mediated mRNA decay)
- VWA5A (von Willebrand factor A domain containing 5A)
- WHRN (whirlin)
- XYLB (xylulokinase)
- YY1 (YY1 transcription factor)
- ZFP64 (ZFP64 zinc finger protein)
- ZNF518A (zinc finger protein 518A)

Decreased expression (97):
- ADGRE5 (adhesion G protein-coupled receptor E5)
- ADGRG2 (adhesion G protein-coupled receptor G2)
- ALPK1 (alpha kinase 1)
- ANKRD2 (ankyrin repeat domain 2)
- ANKZF1 (ankyrin repeat and zinc finger peptidyl tRNA hydrolase 1)
- APOBEC2 (apolipoprotein B mRNA editing enzyme catalytic subunit 2)
- ARHGDIB (Rho GDP dissociation inhibitor beta)
- ARRB1 (arrestin beta 1)
- ATG16L1 (autophagy related 16 like 1)
- BMP4 (bone morphogenetic protein 4)
- C10orf95 (chromosome 10 open reading frame 95)
- CA11 (carbonic anhydrase 11 (inactive))
- CAPG (capping actin protein, gelsolin like)
- CEBPA (CCAAT enhancer binding protein alpha)
- CERK (ceramide kinase)
- CLCA1 (chloride channel accessory 1)
- CTNNBIP1 (catenin beta interacting protein 1)
- CXCR2 (C-X-C motif chemokine receptor 2)
- DAGLA (diacylglycerol lipase alpha)
- DPY19L1P1 (DPY19L1 pseudogene 1)
- EFNA3 (ephrin A3)
- EHMT1 (euchromatic histone lysine methyltransferase 1)
- EN2 (engrailed homeobox 2)
- ENO2 (enolase 2)
- ERMAP (erythroblast membrane associated protein (Scianna blood group))
- FBXL15 (F-box and leucine rich repeat protein 15)
- FBXL2 (F-box and leucine rich repeat protein 2)
- FBXL6 (F-box and leucine rich repeat protein 6)
- FER (FER tyrosine kinase)
- FILIP1L (filamin A interacting protein 1 like)
- FLT4 (fms related receptor tyrosine kinase 4)
- FRMD1 (FERM domain containing 1)
- FURIN (furin, paired basic amino acid cleaving enzyme)
- GCNT1 (glucosaminyl (N-acetyl) transferase 1)
- GNB1L (G protein subunit beta 1 like)
- GRTP1 (growth hormone regulated TBC protein 1)
- GSTCD (glutathione S-transferase C-terminal domain containing)
- H2AC15 (H2A clustered histone 15)
- HOXC10 (homeobox C10)
- IDI2-AS1 (IDI2 antisense RNA 1)
- IFT70A (intraflagellar transport 70A)
- KCNN4 (potassium calcium-activated channel subfamily N member 4)
- KLHL25 (kelch like family member 25)
- KMT5A (lysine methyltransferase 5A)
- KRT24 (keratin 24)
- LARP6 (La ribonucleoprotein 6, translational regulator)
- LGALS3BP (galectin 3 binding protein)
- LRFN3 (leucine rich repeat and fibronectin type III domain containing 3)
- MAGEA6 (MAGE family member A6)
- MCOLN1 (mucolipin TRP cation channel 1)
- MINDY1 (MINDY lysine 48 deubiquitinase 1)
- MMP2 (matrix metallopeptidase 2)
- MVD (mevalonate diphosphate decarboxylase)
- MXD3 (MAX dimerization protein 3)
- MYL5 (myosin light chain 5)
- MYO19 (myosin XIX)
- NPTX1 (neuronal pentraxin 1)
- NT5DC3 (5'-nucleotidase domain containing 3)
- PCSK7 (proprotein convertase subtilisin/kexin type 7)
- PDE8B (phosphodiesterase 8B)
- PDK1 (pyruvate dehydrogenase kinase 1)
- PIGQ (phosphatidylinositol glycan anchor biosynthesis class Q)
- PIM2 (Pim-2 proto-oncogene, serine/threonine kinase)
- PLA2G3 (phospholipase A2 group III)
- PLCB3 (phospholipase C beta 3)
- PRSS22 (serine protease 22)
- RAD54L2 (RAD54 like 2)
- RASL11B (RAS like family 11 member B)
- REM1 (RRAD and GEM like GTPase 1)
- RNF126P1 (ring finger protein 126 pseudogene 1)
- ROBO3 (roundabout guidance receptor 3)
- SCARA3 (scavenger receptor class A member 3)
- SCD5 (stearoyl-CoA desaturase 5)
- SCRN3 (secernin 3)
- SEMA6D (semaphorin 6D)
- SIGLEC15 (sialic acid binding Ig like lectin 15)
- SLC22A4 (solute carrier family 22 member 4)
- SPHK1 (sphingosine kinase 1)
- STAG3L1 (STAG3 cohesin complex component like 1 (pseudogene))
- STX1A (syntaxin 1A)
- SYNGR3 (synaptogyrin 3)
- TBC1D19 (TBC1 domain family member 19)
- TENT5C (terminal nucleotidyltransferase 5C)
- THRAP3 (thyroid hormone receptor associated protein 3)
- TMLHE (trimethyllysine hydroxylase, epsilon)
- TNFSF13 (TNF superfamily member 13)
- TNKS2 (tankyrase 2)
- TOM1 (target of myb1 membrane trafficking protein)
- TOP6BL (TOP6B like initiator of meiotic double strand breaks)
- UPK3B (uroplakin 3B)
- USB1 (U6 snRNA biogenesis phosphodiesterase 1)
- VASH1 (vasohibin 1)
- VPS35L (VPS35 endosomal protein sorting factor like)
- WLS (Wnt ligand secretion mediator)
- ZBTB48 (zinc finger and BTB domain containing 48)
- ZC3H3 (zinc finger CCCH-type containing 3)
- ZNF282 (zinc finger protein 282)
